GSE174498,GSE174500 5 V 7 ASPARAGINASE HUMAN
Homo sapiens, Enrichr library RummaGEO DrugPerturbations 2025

Study: GSE174498, GSE174500
Set type: genes differentially expressed after treatment with a drug or compound
Resource: https://rummageo.com/

Up-regulated or higher (626):
AARS1, ABCB4, ABCC4, ACTR8, ACY3, ADAMTS15, ADAMTS17, ADAMTS3, ADAMTS9, ADARB1, ADAT1, ADD2, ADGRG5, ADPRHL1, AEBP1, AFAP1, AFF3, AGA, AGAP1, AGL, AGPAT4, AIRIM, AK1, AKAP17A, ALAS1,
ALDH4A1, ALG10B, AMDHD1, AMMECR1, AMOTL1, ANGEL2, ANKFN1, ANKRD30B, ANKS1A, ANTXR1, APOBEC3G, ARHGAP18, ARHGAP6, ARIH2, ARL17B, ARL4D, ARSG, ASAP1, ATF5, ATP11A, ATP13A2, ATRIP, B4GALT1, BCAT1, BEND4,
BFSP2, BICDL1, BIK, BLCAP, BORCS6, BSPRY, BTBD9, BTG1, BTNL9, C18orf54, C2CD2L, C3orf52, CA10, CABLES1, CACHD1, CACNA2D3, CALD1, CASP1, CASP4, CBR1, CBY3, CCDC154, CCDC187, CCDC196, CCDC51,
CCDC69, CCR5, CCRL2, CD180, CD19, CD1C, CD200R1, CD274, CD33, CD34, CD84, CD96, CDC42BPA, CDC42BPB, CDK20, CDON, CDPF1, CEBPA, CEMIP2, CETP, CFAP45, CGREF1, CHFR, CHRFAM7A, CHRNA1,
CHST2, CIDEB, CLCN5, CLEC11A, CLEC12A, CLEC12B, CLEC14A, CLEC20A, CLTC, CNTN2, COBL, COL8A2, COL9A3, CPAMD8, CPM, CRIM1, CRISPLD1, CROT, CRYBG3, CSRNP2, CSRNP3, CTPS2, CTSG, CTSV, CUZD1,
CXXC5, CYB561D2, CYP2R1, CYTIP, DAAM1, DAZ3, DAZ4, DCAF1, DDIT3, DDIT4L, DDR1, DDX3Y, DECR2, DEPDC1, DGAT2, DHX30, DHX32, DHX37, DHX57, DIAPH2, DNAH1, DNAJC12, DNAJC6, DNMBP, DOK7,
DUS1L, DUSP2, EDA, EGFL7, EHD4, EIF1AY, EIF4EBP1, ELFN2, ELOA, ELOVL6, EMILIN2, ENC1, ENOX1, ENPP2, EPB41L5, ERMAP, ESAM, ESR1, ETV6, EXOG, EYA4, F2RL3, F8A2, F8A3, FA2H,
FAM107B, FAM117A, FAM120A, FAM221A, FAM24B, FAM43B, FAT1, FAT2, FBLN7, FBXO16, FBXO25, FERMT3, FGD3, FKBP14, FLNB, FMNL3, FMO4, FMOD, FOXD4, FOXO6, FPGT-TNNI3K, FRMD4B, FSD1, FTCDNL1, FYCO1,
FZD6, GABPB2, GALNT10, GALNT6, GATA3, GATM, GBP4, GCH1, GCNA, GDF11, GFOD1, GFRA1, GLDC, GLI2, GOLIM4, GPHN, GPIHBP1, GPM6B, GPR171, GPR174, GPR18, GPR63, GPT2, GRAP, GRB10,
GSTM1, GTF2H2C_2, GTPBP3, GTPBP6, GUCY1A1, GUCY2C, GZMA, GZMK, H3Y2, HDAC9, HDGFL3, HEATR3, HEATR5A, HELB, HIGD1A, HIP1R, HLA-DRB4, HOMER1, HPSE2, HRNR, HS6ST1, HSPB1, ID4, IFI30, IFRD2,
IKZF3, IL16, IL17RB, INA, INHBE, INO80C, IP6K1, IPCEF1, IPMK, IPO13, IRAK1BP1, IRF4, IRS1, ISM1, ITGA6, ITGAV, ITGB3, ITIH3, ITM2A, JCHAIN, JDP2, JHY, KAT2A, KCNQ5, KCTD17,
KIAA0040, KLF9, KLHL18, KLHL2, KLHL21, KLRK1, KRT80, LAMB4, LAMC1, LAPTM4B, LARS2, LDLRAD3, LDLRAD4, LDLRAP1, LGR5, LGR6, LIG4, LIMCH1, LMF1, LOC102724560, LPAR5, LRP3, LRRC8D, LRRFIP2, LRWD1,
LYN, LYZ, MACC1, MACROD2, MAFG, MAGI1, MAN2A2, MAPKAPK3, MARK1, MCAM, MCU, MECR, MEIS2, METTL15, METTL8, MFSD12, MGLL, MIMS2, MLH1, MMP14, MON1A, MPPED2, MPV17L2, MRAP2, MRM1,
MSL3, MT1F, MT1G, MT1H, MT1X, MTG2, MTHFD1L, MTIF2, MTO1, MTX2, MYEF2, MYLK, MYO1D, NAAA, NAALADL2, NANOS2, NAV1, NBDY, NBPF1, NBPF26, NBPF3, NCOA7, NCOR2, NCR3LG1, NEK4,
NHSL1, NIBAN3, NIPAL2, NKAIN4, NLK, NLRC5, NME6, NOMO3, NRXN3, NSG1, NSG2, NUDT11, NUDT19, NUDT4B, NUP210, NUPR2, NXN, ONECUT1, OPTN, OR13A1, ORAI2, OSBPL1A, P4HTM, PAIP2B, PALD1,
PATJ, PAX8, PBRM1, PBX3, PCBP4, PCOLCE2, PDE12, PDGFRA, PDLIM1, PERCC1, PEX2, PGBD5, PHACTR1, PHACTR3, PHETA2, PHF21B, PHYHD1, PI4K2A, PIGB, PIGM, PIK3AP1, PKNOX2, PLAU, PLEKHA1, PLEKHA8,
PLTP, PM20D1, PNMA8B, PNOC, POLM, POLRMT, POMZP3, PPEF1, PPFIBP1, PPM1E, PPP1R16B, PRAG1, PRELID1, PRELID3A, PRG2, PRKCZ, PROC, PRUNE2, PSAT1, PTBP3, PTCH1, PTCRA, PTGER2, PTGFRN, PTPN6,
PTPN7, PTPRS, PUS3, PVR, PYCR1, QPCTL, QSOX2, RAB27B, RAB30, RAB34, RABEP2, RAD54L2, RALB, RAPGEF4, RARA, RASA4B, RASAL2, RASL10B, RBP1, RERE, RETREG1, REV3L, RFC3, RGS16, RGS8,
RHOBTB1, RIBC2, RIMBP3C, RIMKLA, RIMS3, RIOX2, RNASE6, RNF141, RORA, RP1L1, RPS4Y1, RRBP1, RRP9, RTN4RL1, RTP3, S100A10, S100A6, S1PR1, SACM1L, SARDH, SATB2, SCD, SCML1, SCML4, SCRN1,
SCUBE1, SELENOI, SEMA4F, SERPIND1, SERPINE2, SETD2, SGCB, SH3BP2, SIDT1, SIDT2, SIGLEC10, SIPA1L2, SLC16A6, SLC16A7, SLC1A2, SLC25A13, SLC25A20, SLC25A6, SLC26A1, SLC2A13, SLC2A5, SLC35D1, SLC35D4, SLC36A1, SLC38A1,
SLC41A1, SLC6A20, SLC6A9, SLC9B2, SLC9C2, SLMAP, SMAD1, SMAD6, SMAGP, SMARCC1, SMC1B, SMIM15, SNTB1, SNX21, SORBS1, SORD, SPATS2L, SPINK4, SPRED1, STAMBPL1, STAP1, STARD13, STARD5, STC2, STRIP1,
SUSD6, SYS1, SYVN1, TACR1, TAF4B, TAFA5, TAGLN2, TASL, TBC1D3K, TBL1Y, TCEAL9, TCERG1L, TCL1A, TDRKH, TGFBR2, TGIF1, THADA, THG1L, TIFA, TLE2, TLE4, TLR4, TMCC3, TMEM156, TMEM17,
TMEM181, TMEM231, TMEM63C, TMIE, TMIGD2, TMSB4Y, TMTC2, TNFRSF13C, TNFRSF8, TOP1MT, TP53I11, TPD52, TRAF3IP2, TREML2, TREML4, TRIB2, TRIM37, TRIM47, TRIM6-TRIM34, TRPC1, TRPM2, TRPS1, TSGA10, TSPAN8, TTLL10,
TTPAL, TTR, TUBA8, TUBE1, TUBGCP2, TUSC2, TWF2, TYW1B, UBXN10, UEVLD, ULBP3, ULK2, ULK4, UNC13B, UQCC5, USP19, USP20, USP40, USP9Y, UTRN, UTY, VLDLR, VMO1, VPREB1, VWA8,
WARS1, WDR72, WIPF1, WNK1, XBP1, XKR6, XPOT, XYLT1, ZAP70, ZBTB18, ZBTB40, ZFY, ZKSCAN4, ZMYND11, ZNF185, ZNF234, ZNF442, ZNF445, ZNF584, ZNF594, ZNF619, ZNF625, ZNF783, ZNF823, ZNF831,
ZNRF1

Down-regulated or lower (1128):
ABCA3, ABHD3, ABR, ABTB1, ACAP1, ACCS, ACER2, ACSS2, ACTN2, ADAP1, ADCY8, ADGRA3, ADGRB2, ADGRD1, ADGRL3, ADM, ADRB2, AFAP1L2, AFDN, AFF1, AFF2, AGAP2, AGAP3, AGO2, AGPAT3,
AIF1, AK7, AKAP12, AKR1C3, AKT3, ALCAM, ALDH7A1, ALOX12B, AMER1, AMOTL2, ANGPTL2, ANK1, ANK2, ANKRD13D, ANKRD29, ANKRD6, ANKRD9, ANKS6, ANO2, ANTXR2, APBB1, APBB1IP, APBB3, APLP1, APLP2,
APPL2, AQP2, AQP5, ARAP3, ARFGEF3, ARGLU1, ARHGAP15, ARHGAP24, ARHGAP39, ARHGEF11, ARHGEF12, ARHGEF17, ARHGEF18, ARHGEF35, ARHGEF4, ARHGEF5, ARHGEF9, ARID1B, ARID3A, ARL4C, ARL9, ARMCX2, ARMH1, ARSL, ARX,
ASB1, ASB2, ASPH, ASPNAT, ASRGL1, ATG16L2, ATP1B1, ATP2B4, ATP6V0E2, ATP8A1, ATP9A, ATPAF1, ATXN1, AUTS2, AXIN2, B3GNT5, B4GALT6, B9D1, BAHCC1, BAIAP2, BCAS3, BCHE, BCL11B, BCL3, BCL6,
BCOR, BEST3, BIRC7, BLVRA, BMAL2, BMP2, BMP8B, BNIP5, BRAF, BRINP2, BSCL2, BTBD6, C1orf226, C1orf53, C1R, C3orf70, C8orf82, CACNA1A, CACNA2D1, CACNG6, CADM4, CALCOCO1, CALCRL, CALHM2, CALN1,
CAMK2D, CAMK2N2, CAMK4, CAMKK1, CAMSAP2, CAND2, CAPN2, CARMIL2, CASKIN1, CASTOR2, CAV1, CAV2, CBFA2T3, CBX1, CBX2, CCDC112, CCDC71, CCDC74A, CCDC88B, CCN2, CCND1, CCNE1, CCR7, CD22, CD247,
CD40, CD52, CD70, CD93, CD99, CDC42BPG, CDC42EP5, CDH23, CDH24, CDKN1C, CEBPD, CELF2, CEP112, CEP295, CERS4, CFAP20DC, CFAP58, CGAS, CHAF1B, CHD3, CHD9, CHEK2, CHSY3, CIB2, CKB,
CKLF-CMTM1, CLIC5, CMTM2, CMTM3, CMTM4, CNKSR3, CNN2, CNRIP1, CNTLN, COBLL1, COL22A1, COL27A1, COL4A1, COL4A2, COL5A1, COL9A2, COLEC12, CORO2A, COX8C, CPZ, CRAT, CRMP1, CSF1R, CSRNP1, CTNNA1,
CTNNAL1, CTSH, CTSL, CYBB, CYFIP1, CYP2U1, CYSLTR1, CYTH4, DAB2, DAB2IP, DACT3, DAPK1, DAPK2, DBN1, DCHS1, DCHS2, DEF8, DENND1B, DENND3, DENND4C, DIAPH1, DIPK1C, DIRAS1, DKK1, DLG5,
DLGAP2, DLL1, DMD, DMPK, DNAAF3, DNAH3, DNAJC15, DOCK8, DPYSL2, DRD5, DSC3, DSEL, DSG2, DTL, DYNC2I2, DYNLT3, DYRK1A, DYRK3, DZIP3, EBF4, ECHDC1, ECHDC3, EDNRB, EEF1A2, EFCC1,
EFEMP1, EFNB1, EFNB2, EGFL7, EGR1, EHD2, EHD3, ELAVL4, ELFN1, ELL2, EML1, EMP3, ENGASE, ENKD1, ENPP4, EOMES, EPB41L2, EPHA2, EPHA7, EPHB2, EPHB4, EPHB6, EPOR, ERFE, ERI2,
ESPNL, ESYT2, ETS2, ETV4, ETV7, EVA1B, EVC, EZH2, F2R, F3, FADS2, FAM111B, FAM131A, FAM131B, FAM13A, FAM169A, FAM174B, FAM20C, FAM47A, FAM78A, FAM89A, FAM8A1, FARP1, FASN, FAT4,
FATE1, FBN2, FBXO11, FBXO21, FBXO43, FBXO44, FCGRT, FCHSD1, FCMR, FES, FGFBP2, FGFR1, FGFR4, FHIT, FLT3, FLT4, FNDC3B, FNDC5, FOSB, FOXD1, FOXF1, FRG2B, FRMD6, FSBP, FSCN1,
FSTL5, FURIN, FUT4, FUZ, FZD1, FZD8, GABRA3, GABRA4, GABRB1, GADD45B, GAPT, GAS2L3, GAS6, GBA3, GCHFR, GDAP1, GFPT2, GIMAP4, GIPC3, GJB2, GJD3, GLIPR2, GLMP, GNA11, GNAQ,
GNPDA1, GOLGA8A, GPC1, GPC4, GPR132, GPR137B, GPR142, GPR153, GPR158, GPR3, GPR65, GPRASP1, GPRASP2, GREB1, GRIK5, GRPEL2, GSC, GSE1, GSPT2, GSTK1, GTF2IRD1, GXYLT1, GYG2, H1-0, H1-1,
H2AJ, H2BC4, H2BC9, H3C7, H4C15, HAAO, HAP1, HBS1L, HCK, HDAC11, HECA, HECTD2, HELZ2, HERC6, HIC2, HID1, HJV, HMGA1, HMX2, HNRNPLL, HOMER3, HOOK3, HOXA1, HOXA11, HOXA13,
HOXA2, HOXA3, HOXA4, HOXA5, HOXA6, HOXA9, HOXB9, HOXC4, HPGD, HR, HS6ST2, HSPG2, HTATIP2, HTR7, HTRA3, IAH1, ICA1L, ICOSLG, ID2, ID3, IER2, IFFO2, IFI44, IFITM1, IFNGR2,
IFT88, IGF2BP1, IGFBP7, IGSF10, IGSF3, IL12A, IL15RA, IL27RA, IL2RG, INPPL1, INSR, IQCJ-SCHIP1, IRAK3, IRF5, IRGM, IRS2, IRX3, ISYNA1, ITGAM, JADE2, JAG2, JAKMIP2, JAZF1, JPH1, JPH2,
KALRN, KANK1, KASH5, KAZALD1, KBTBD13, KBTBD7, KCNA2, KCNA6, KCNAB3, KCNE3, KCNJ16, KCNJ4, KCNK12, KCNMB1, KCNMB4, KCNN1, KCNQ1, KCTD1, KHDRBS3, KIRREL1, KLF10, KLF11, KLF13, KLHDC7A, KLHDC8B,
KLHDC9, KLHL13, KLHL22, KLHL26, KLHL30, KREMEN1, KRT9, KRTAP17-1, L3MBTL4, LAMA4, LASP1, LASP1NB, LDB2, LGALS1, LGALS12, LGALS8, LGALS9, LGMN, LHFPL1, LHFPL2, LHX9, LIF, LILRA2, LIMS3, LMF2,
LMO7, LMTK1, LMTK3, LOC102724428, LONP1, LRFN2, LRP12, LRP5, LRRC24, LRRC3, LRRC4B, LTA, LTB, LTBP1, LY75-CD302, MAGED4, MAGEF1, MAGEH1, MAMLD1, MAP10, MAP3K15, MAP3K21, MAP3K7CL, MAP4K2, MAPK11,
MAPK13, MAPT, MARK4, MB21D2, MCIDAS, MDFI, MDGA1, MDGA2, MECOM, MED12L, MELTF, MEST, METRNL, METTL27, MFAP2, MIB1, MICOS10-NBL1, MIER2, MILR1, MLC1, MMP1, MMP15, MMP17, MN1, MNMIP1,
MOB3A, MORC2, MOV10, MPG, MRAS, MRC2, MS4A4A, MSH2, MSH6, MSMP, MTERF1, MTHFD2L, MTMR9, MTSS2, MX1, MX2, MXRA7, MYADM, MYCN, MYH10, MYO15B, MYO1E, MYO1F, MYO1G, MYO6,
MYOCD, MYOM2, MYRIP, NANOS3, NAP1L5, NAV3, NBEA, NBPF15, NCAM2, NCDN, NCKAP1, NCKAP5, NECAB3, NECTIN2, NEGR1, NEO1, NETO1, NEUROG2, NFATC4, NFIL3, NFIX, NFKBIA, NHERF1, NHERF2, NHSL3,
NIBAN1, NIBAN2, NICOL1, NID2, NKD2, NKX1-2, NKX2-3, NKX6-1, NLRC3, NLRP1, NLRP2, NOL4, NOTUM, NPAT, NPR1, NPTXR, NQO2, NR2F1, NRARP, NRBP2, NRP1, NRTN, NRXN2, NSUN7, NTN1,
NTN3, NTNG2, NTRK1, NTSR1, NUDT16, NUMBL, NUP62, OAS3, OBSCN, OBSL1, OCIAD2, OGFR, OLIG1, OPRL1, OR5P2, OSBPL5, OTOG, OTUD3, OTUD7B, OTULINL, OVCH2, P2RX5, P3H4, PABPC4L, PACS2,
PALLD, PALM, PAN3, PANX2, PAPOLB, PARD3, PARVG, PBDC1, PCCA, PCDH1, PCDH18, PCDH8, PCDHGA11, PCLO, PCOLCE, PCSK5, PDE10A, PDE4A, PDGFRB, PDLIM2, PDLIM4, PDLIM7, PDS5B, PEAK1, PECR,
PEG10, PELI2, PER3, PERP, PFKFB3, PFN2, PGAP1, PGGT1B, PGPEP1, PHACTR2, PHF1, PHF2, PHF20L1, PHOSPHO1, PICK1, PID1, PIEZO1, PIK3C3, PIK3R5, PINLYP, PITPNM1, PKMYT1, PLA2G6, PLAGL1, PLCB2,
PLCG1, PLCXD1, PLEK, PLEKHA7, PLEKHG3, PLEKHG4B, PLEKHG5, PLEKHH3, PLEKHO2, PLIN2, PLK2, PLXNA1, PLXNB2, PLXND1, PNMA3, POGLUT3, POMT1, POU3F2, POU4F1, PPP1R13B, PPP1R14C, PPP1R18, PPP4R4, PRAC2, PRAME,
PRDM7, PRDM8, PRDX2, PRKACB, PRKCB, PRKCQ, PRKCSH, PROS1, PRPS2, PRR29, PRTFDC1, PSD3, PSKH2, PTMS, PTP4A3, PTPN13, PTPRC, PTPRD, PTPRE, PTPRG, PTPRK, PTPRU, PXDC1, PXDN, PYGL,
PYROXD1, QKI, RAB11FIP4, RAB11FIP5, RAB15, RAB37, RAB3IL1, RAB5A, RAB6C, RAB6D, RADIL, RAP1GAP, RAP1GAP2, RASD2, RASGEF1B, RASGRP1, RASL12, RASSF8, RBM11, RBM24, RBMS1, RBMS3, RCOR2, REEP6, RELL1,
RELT, RENBP, RERGL, RFLNB, RGCC, RGMA, RGS1, RGS12, RHBDL3, RHOB, RHOC, RHOF, RILPL1, RIN3, RNASEH2A, RNF125, RNF144A, RNF150, RNF152, RNF175, RNF182, ROBO1, RPP25, RPS6KA1, RPSA2,
RTL6, RTL8A, RTN4R, RTN4RL2, RUFY4, RXRA, RYK, SALL1, SAMD10, SATB1, SCAF8, SCARF2, SCN3A, SCN4A, SDK1, SEC24B, SECTM1, SEL1L3, SELL, SEMA3A, SEMA4C, SEMA6B, SEPSECS, SEPTIN1, SEPTIN3,
SEPTIN5, SERPINB1, SERPINB12, SERPINB8, SERPING1, SETBP1, SGCE, SGK1, SGSH, SH3BP1, SH3GLB2, SH3PXD2A, SH3RF3, SH3TC1, SHANK3, SHISAL1, SHOX2, SHROOM3, SIGLEC15, SIGMAR1, SIPA1, SIRPA, SIX4, SKAP2, SLC12A4,
SLC12A7, SLC16A2, SLC16A3, SLC16A9, SLC17A7, SLC22A5, SLC25A23, SLC25A27, SLC26A11, SLC27A3, SLC27A6, SLC29A4, SLC30A1, SLC30A3, SLC32A1, SLC35A4, SLC35E3, SLC35G2, SLC36A4, SLC39A10, SLC39A4, SLC44A3, SLC47A1, SLC51A, SLC66A1,
SLC6A8, SLC7A3, SLCO1B1, SLIT2, SLITRK5, SMAD3, SMARCC2, SMC3, SMCO4, SMIM17, SMIM3, SMIM44, SMOX, SMPD1, SNX22, SNX9, SOCS3, SOCS6, SORBS2, SORBS3, SOX1, SOX11, SOX18, SP9, SPATA20,
SPATA2L, SPATA6, SPECC1, SPEF2, SPEG, SPEM2, SPINT1, SPTA1, SRC, SRD5A1, SRRM3, SRSF5, SRXN1, SSBP3, SSBP4, SSH3, SSPN, SSTR3, ST6GALNAC3, ST7L, ST8SIA5, STAC, STMN3, STOM, STON2,
STRADB, STX10, STXBP5, SUCLG2, SUCNR1, SUGCT, SUOX, SV2A, SYNE2, SYNGAP1, SYNGR1, SYNJ2, SYNPO, SYT1, SYTL2, SYTL5, TAFA1, TAMALIN, TBC1D3I, TBC1D9, TBX21, TCEA2, TCEAL4, TCEAL6, TCIM,
TENM4, TERT, TFDP1, TFDP2, TFPI, TFR2, TGFBR3L, THBD, THBS3, THRA, THSD7A, THUMPD2, TIAM2, TIGD2, TIMP1, TJP2, TLCD3A, TLCD5, TLE1, TLE3, TM7SF2, TMEM158, TMEM169, TMEM185A, TMEM200C,
TMEM229B, TMEM38A, TMEM44, TMEM51, TMEM54, TMEM59L, TMPRSS4, TNF, TNFAIP2, TNFAIP3, TNFRSF1A, TNK1, TNNT1, TNS1, TNS3, TOP2B, TP53TG3F, TP63, TRAT1, TRH, TRIM24, TRIM46, TRIM59, TRIO, TRMT9B,
TRNP1, TRO, TRPC4, TRPM4, TSHZ3, TSLIG3B, TSPAN4, TSPAN5, TSPOAP1, TSPYL5, TTC24, TTC28, TTC39B, TTC7B, TUBG2, TUSC3, TXLNB, TYRO3, UAP1L1, UBLCP1, UHRF1, UNC119, UNC13A, UNC79, UNC93A,
URAD, USP28, USP51, UST, VANGL2, VAT1L, VAV2, VAV3, VIPR2, VPS26B, VPS35L, VPS37D, VWA1, WASF2, WBP1L, WDFY3, WNK3, YES1, YIPF6, YOD1, YPEL4, ZBTB10, ZBTB20, ZBTB4, ZBTB46,
ZC3HAV1, ZCCHC12, ZDHHC19, ZFP28, ZFP36L2, ZFP90, ZFP92, ZIC2, ZIC5, ZIK1, ZMYM3, ZMYND12, ZNF140, ZNF141, ZNF155, ZNF197, ZNF253, ZNF256, ZNF274, ZNF311, ZNF320, ZNF329, ZNF347, ZNF35, ZNF354B,
ZNF367, ZNF415, ZNF43, ZNF467, ZNF469, ZNF492, ZNF496, ZNF501, ZNF506, ZNF512B, ZNF528, ZNF530, ZNF544, ZNF550, ZNF568, ZNF570, ZNF577, ZNF585A, ZNF596, ZNF605, ZNF606, ZNF607, ZNF611, ZNF618, ZNF620,
ZNF649, ZNF665, ZNF669, ZNF697, ZNF701, ZNF718, ZNF726, ZNF730, ZNF737, ZNF75A, ZNF761, ZNF777, ZNF793, ZNF808, ZNF841, ZNF845, ZNF850, ZNF853, ZNF880, ZNF90, ZNF93, ZNG1E, ZNRF3, ZSCAN18, ZSCAN23,
ZSCAN9, ZXDA, ZYX
